# CPC005 PC3 6H-quinacrine dihydrochloride dihydrate-10.0

Organism: Homo sapiens
Source: Enrichr library LINCS L1000 Chem Pert
Set type: genes differentially expressed after treatment with a drug or compound
Resource: https://clue.io/

Up-regulated or higher (65):
CYP3A43, BCLAF1, SLC38A6, PTPN22, RIMS2, GPRASP3, DOCK6, SLC38A7, CEP72, CTDP1, ZSCAN18, SRC, IDH2, KAZN, PLP1, ADAM18, SLC30A10, KIAA0319L, BNIP3, NOTCH2, ZWILCH, BCL6, ABCC3, DNAH9, SPINK2,
IER3IP1, ADCY9, ITGAE, ADCK2, CFLAR, KCNJ5, RNASEH2A, ZNF443, AVEN, IL21R, HSPA1L, BAX, PLXNB1, CDK17, MSX1, PLXDC1, PTMA, ISG20L2, NFIL3, GDI2, ZSCAN2, ALDH1A3, SLC29A1, ACSF2, AREG,
NQO2, SLC35E2A, CRY2, PLS3, RFX1, SRGN, PRR16, FPGS, SERPINB3, GM2A, NOS2, IFNGR1, PLSCR2, BNC2, PTBP2

Down-regulated or lower (144):
- AASS (aminoadipate-semialdehyde synthase)
- ABCA1 (ATP binding cassette subfamily A member 1)
- ABCA5 (ATP binding cassette subfamily A member 5)
- ADAM11 (ADAM metallopeptidase domain 11)
- ADAM15 (ADAM metallopeptidase domain 15)
- ADAM22 (ADAM metallopeptidase domain 22)
- ADH5 (alcohol dehydrogenase 5 (class III), chi polypeptide)
- AFM (afamin)
- AGAP2 (ArfGAP with GTPase domain, ankyrin repeat and PH domain 2)
- AHSP (alpha hemoglobin stabilizing protein)
- AIPL1 (AIP like 1 HSP90 co-chaperone)
- AMACR (alpha-methylacyl-CoA racemase)
- AMDHD2 (amidohydrolase domain containing 2)
- ANGPTL2 (angiopoietin like 2)
- ANO10 (anoctamin 10)
- APOC1 (apolipoprotein C1)
- APOO (apolipoprotein O)
- ARHGAP35 (Rho GTPase activating protein 35)
- ARID5B (AT-rich interaction domain 5B)
- ARPC2 (actin related protein 2/3 complex subunit 2)
- ARSD (arylsulfatase D)
- ARSL (arylsulfatase L)
- ASMTL-AS1 (ASMTL antisense RNA 1)
- ATP2B3 (ATPase plasma membrane Ca2+ transporting 3)
- ATP6V1C1 (ATPase H+ transporting V1 subunit C1)
- AUP1 (AUP1 lipid droplet regulating VLDL assembly factor)
- AURKA (aurora kinase A)
- BHLHE40 (basic helix-loop-helix family member e40)
- BNIP3L (BCL2 interacting protein 3 like)
- BSPRY (B-box and SPRY domain containing)
- CA4 (carbonic anhydrase 4)
- CACNB2 (calcium voltage-gated channel auxiliary subunit beta 2)
- CAPNS1 (calpain small subunit 1)
- CAPRIN1 (cell cycle associated protein 1)
- CARMIL1 (capping protein regulator and myosin 1 linker 1)
- CASP3 (caspase 3)
- CAT (catalase)
- CCHCR1 (coiled-coil alpha-helical rod protein 1)
- CCL5 (C-C motif chemokine ligand 5)
- CCN2 (cellular communication network factor 2)
- CCR2 (C-C motif chemokine receptor 2)
- CCR9 (C-C motif chemokine receptor 9)
- CD84 (CD84 molecule)
- CDH3 (cadherin 3)
- CDK18 (cyclin dependent kinase 18)
- CENPC (centromere protein C)
- CEP164 (centrosomal protein 164)
- CEP68 (centrosomal protein 68)
- CHM (CHM Rab escort protein)
- CHTOP (chromatin target of PRMT1)
- CLU (clusterin)
- COL10A1 (collagen type X alpha 1 chain)
- CRBN (cereblon)
- CRISP3 (cysteine rich secretory protein 3)
- CSF3R (colony stimulating factor 3 receptor)
- CSTF2T (cleavage stimulation factor subunit 2 tau variant)
- CTRL (chymotrypsin like)
- CXCR1 (C-X-C motif chemokine receptor 1)
- CYP27B1 (cytochrome P450 family 27 subfamily B member 1)
- CYP3A43 (cytochrome P450 family 3 subfamily A member 43)
- DCTD (dCMP deaminase)
- DDX3X (DEAD-box helicase 3 X-linked)
- DDX4 (DEAD-box helicase 4)
- DEPDC5 (DEP domain containing 5, GATOR1 subcomplex subunit)
- DHPS (deoxyhypusine synthase)
- DICER1 (dicer 1, ribonuclease III)
- DLAT (dihydrolipoamide S-acetyltransferase)
- DNAAF2 (dynein axonemal assembly factor 2)
- DNAL4 (dynein axonemal light chain 4)
- DOC2B (double C2 domain beta)
- DSN1 (DSN1 component of MIS12 kinetochore complex)
- EDNRB (endothelin receptor type B)
- EED (embryonic ectoderm development)
- EGFR (epidermal growth factor receptor)
- EHMT1 (euchromatic histone lysine methyltransferase 1)
- EID1 (EP300 interacting inhibitor of differentiation 1)
- EIF1AX (eukaryotic translation initiation factor 1A X-linked)
- ELAC1 (elaC ribonuclease Z 1)
- EML3 (EMAP like 3)
- EVL (Enah/Vasp-like)
- FAM149B1 (family with sequence similarity 149 member B1)
- FN1 (fibronectin 1)
- FNBP1 (formin binding protein 1)
- FOXC2 (forkhead box C2)
- FOXG1 (forkhead box G1)
- FOXN1 (forkhead box N1)
- FPR3 (formyl peptide receptor 3)
- GJB1 (gap junction protein beta 1)
- GLS (glutaminase)
- GNAZ (G protein subunit alpha z)
- GRIN1 (glutamate ionotropic receptor NMDA type subunit 1)
- GSK3A (glycogen synthase kinase 3 alpha)
- GUCA1A (guanylate cyclase activator 1A)
- HDAC6 (histone deacetylase 6)
- HDGFL3 (HDGF like 3)
- HEG1 (heart development protein with EGF like domains 1)
- HFE (homeostatic iron regulator)
- HNRNPH2 (heterogeneous nuclear ribonucleoprotein H2)
- HS3ST1 (heparan sulfate-glucosamine 3-sulfotransferase 1)
- HSP90AB1 (heat shock protein 90 alpha family class B member 1)
- HSPH1 (heat shock protein family H (Hsp110) member 1)
- IGFBP1 (insulin like growth factor binding protein 1)
- IGHM (immunoglobulin heavy constant mu)
- IPO13 (importin 13)
- ITCH (itchy E3 ubiquitin protein ligase)
- JMJD6 (jumonji domain containing 6, arginine demethylase and lysine hydroxylase)
- KHDC4 (KH domain containing 4, pre-mRNA splicing factor)
- KIF14 (kinesin family member 14)
- LHX1 (LIM homeobox 1)
- LIPA (lipase A, lysosomal acid type)
- LPGAT1 (lysophosphatidylglycerol acyltransferase 1)
- LYRM1 (LYR motif containing 1)
- MAPKAPK2 (MAPK activated protein kinase 2)
- MELK (maternal embryonic leucine zipper kinase)
- MTERF3 (mitochondrial transcription termination factor 3)
- MVB12B (multivesicular body subunit 12B)
- NALF1 (NALCN channel auxiliary factor 1)
- NNT (nicotinamide nucleotide transhydrogenase)
- NPBWR2 (neuropeptides B and W receptor 2)
- OXA1L (OXA1L mitochondrial inner membrane insertase)
- PAXBP1 (PAX3 and PAX7 binding protein 1)
- PHKB (phosphorylase kinase regulatory subunit beta)
- PMP22 (peripheral myelin protein 22)
- PMPCA (peptidase, mitochondrial processing subunit alpha)
- PPAT (phosphoribosyl pyrophosphate amidotransferase)
- PPIL2 (peptidylprolyl isomerase like 2)
- PPP1R17 (protein phosphatase 1 regulatory subunit 17)
- PSPH (phosphoserine phosphatase)
- QTMAN (queuosine-tRNA mannosyltransferase)
- RAB11B (RAB11B, member RAS oncogene family)
- RAB3GAP1 (RAB3 GTPase activating protein catalytic subunit 1)
- RAD51C (RAD51 paralog C)
- RARB (retinoic acid receptor beta)
- RGS10 (regulator of G protein signaling 10)
- SESN1 (sestrin 1)
- SH3BP5 (SH3 domain binding protein 5)
- SLC25A14 (solute carrier family 25 member 14)
- SMNDC1 (survival motor neuron domain containing 1)
- STAT5B (signal transducer and activator of transcription 5B)
- STMN1 (stathmin 1)
- TMCO1 (transmembrane and coiled-coil domains 1)
- TNIP1 (TNFAIP3 interacting protein 1)
- UTP25 (UTP25 small subunit processome component)
- ZNF586 (zinc finger protein 586)
